Experiment: linc1588 experiment 148
Species: Mus musculus
Database: LncRNA2Target, expression changes after lncRNA knockdown or overexpression

Genes that go up (146):
1700088E04Rik, 4932416K20Rik, 4933407L21Rik, 8030488J09Rik, Abcc4, Abcc5, Ablim2, Acsm4, Adam1a, Amhr2, Arc, Arhgef15, Ash2l, Ass1, Atp1a3, Atp6v0a4, Blvra, Ca13, Camk1d, Ccdc82, Ccnb1ip1, Cfap52, Chchd4, Clgn, Clstn3,
Col15a1, Crybg2, Csad, Ctdspl2, Dalrd3, Dennd2c, Dhodh, Dhtkd1, Dipk1a, Dmtn, Doc2b, Dok5, Dpysl4, Dtymk, Echs1, Fam219a, Fanci, Fbxo15, Fcer1g, Fibin, Fxyd4, Gk, Gm17634, Gm2861, Gpx2-ps1,
Gria3, Grtp1, Gsta4, Gtsf1l, Hoxb4, Hoxd13, Hpdl, Ift38, Ift88, Igfals, Igsf21, Impa2, Inpp5d, Ints6, Jmjd7, Kat2b, Kctd4, Khdrbs2, Klf15, Krt17, Lrrn4cl, Mapt, Masp2, Mcf2, Mhrt,
Morc3, Mras, Mss51, Mtfp1, Myo15a, N4bp3, Ncf2, Nek3, Nlrp4f, Npy2r, Nubp1, Nup88, Olfr43, Or1b1, Padi6, Parp16, Pex3, Phlda2, Pigb, Pipox, Pla2g7, Polr3gl, Pramel7, Prkn, Prx,
Ptgr1, Pusl1, Rab42, Rad9a, Rnf126, Sdsl, Senp3, Septin1, Slamf6, Slc25a13, Slc25a33, Slc25a36, Slx1b, Smtnl1, Snora69, Sobp, Spats1, Spn, Stac2, Stac3, Sult6b1, Syngr1, Synj2, Tead4, Tesc,
Tfpi2, Tmem64, Tmprss5, Tnfrsf11b, Trap1a, Trim63, Tsks, Tspan1, Tspyl2, Ttc14, Ttc6, Ttpa, Uchl1, Ugt3a2, Ush1c, Ush1g, Vax2, Zfp111, Zfp229, Zfp277, Zfp870

Genes that go down (177):
Adamts15, Aif1l, Aldh1a7, Alg2, Amot, Ankle2, Antxr1, Ap1s3, Aph1b, Arhgef40, Arl4c, Armcx3, Atf3, Bcl2l2, Bcl7c, Blzf1, Btg3, C1ra, Cacfd1, Casp3, Ccn2, Ccn5, Ccnd2, Ccp110, Cd109,
Cd59a, Cd82, Cdc20, Cdk6, Cfap97, Chrm1, Clip1, Clstn1, Cnn2, Cpne1, Crbn, Csf1, Ctsh, Cttnbp2nl, Cx3cl1, Ddah1, Dennd10, Dennd11, Dkk3, Dnajc16, Dynlt3, Efemp1, Ehd2, Eif4g2, Elmod3,
Enpp1, Erap1, Eva1b, Fam149a, Fbxw4, Flna, Gbp2, Gbp3, Ghr, Gorab, Gpc4, Gpd1l, Grpel1, Hacd4, Hmgb3, Il17rc, Iqsec1, Irgm1, Irgm2, Irgq, Irs1, Isg15, Itgb5, Kidins220, Larp7,
Lats2, Ldlrap1, Lgals1, Lhpp, Limd2, Limk1, Lin28a, Lpp, Lynx1, Man1a, Mapkapk5, Masp1, Mbd2, Mbd6, Mia3, Mindy2, Mogat2, Msl1, Nme7, Nsd2, Nucks1, Nutf2, Olfm1, Pals2, Parp10,
Parva, Pbxip1, Pcdh18, Pde4dip, Perp, Phlda3, Pi4k2b, Pid1, Piezo2, Pkdcc, Plcl2, Plekhj1, Pls3, Pofut2, Prickle1, Prnp, Prtg, Psmb10, Psmb8, Psme2, Pxdc1, Pxdn, Rab7b, Rbp1, Reep5,
Rgma, Rgp1, Rhobtb1, Rnd3, Rnf6, Rnmt, Rpl36al, Rtl8b, Rwdd1, Sall2, Sdc2, Serpine2, Serpinh1, Setd7, Sgcb, Sgsh, Shisa5, Slc22a23, Slc30a4, Slc9a8, Smad3, Smcr8, Smim14, Smim7, Smpd1,
Spart, St3gal5, St6gal1, Sulf1, Tacc1, Tap2, Tapbp, Terf2ip, Tgoln1, Timp3, Tma7, Tmem127, Tmem185a, Tmem50a, Tnfrsf19, Tnks, Tpm4, Trim44, Tspan2, Tulp4, Ube2n, Ubiad1, Wdr13, Wnk1, Xxylt1,
Zbtb47, Zmynd8
